Organism: Homo sapiens
Source: Enrichr library LINCS L1000 Chem Pert
Set type: genes differentially expressed after treatment with a drug or compound
Resource: https://clue.io/

Up-regulated or higher (3):
- ACO2 (aconitase 2)
- HNRNPL (heterogeneous nuclear ribonucleoprotein L)
- VCAN (versican)

Down-regulated or lower (22):
- ABCC6 (ATP binding cassette subfamily C member 6)
- AGPAT1 (1-acylglycerol-3-phosphate O-acyltransferase 1)
- HMBS (hydroxymethylbilane synthase)
- ZSCAN12 (zinc finger and SCAN domain containing 12)
- ZYX (zyxin)
- ZZEF1 (zinc finger ZZ-type and EF-hand domain containing 1)
- SPICE1 (spindle and centriole associated protein 1)
- ZRSR2 (zinc finger CCCH-type, RNA binding motif and serine/arginine rich 2)
- MVB12B (multivesicular body subunit 12B)
- SYNRG (synergin gamma)
- TBC1D13 (TBC1 domain family member 13)
- CLIC4 (CLIC family member 4)
- TAX1BP1 (Tax1 binding protein 1)
- CD24 (CD24 molecule)
- API5 (apoptosis inhibitor 5)
- SIGLEC8 (sialic acid binding Ig like lectin 8)
- CDH17 (cadherin 17)
- PPP6R1 (protein phosphatase 6 regulatory subunit 1)
- TAF1A (TATA-box binding protein associated factor, RNA polymerase I subunit A)
- KARS1 (lysyl-tRNA synthetase 1)
- APBA1 (amyloid beta precursor protein binding family A member 1)
- ZSCAN16 (zinc finger and SCAN domain containing 16)

Gene set: CPC008 VCAP 6H-ncgc00182616-01-10.0
